Organism: Rattus norvegicus
Source: Enrichr library DrugMatrix
Set type: genes differentially expressed in rat or human cells and tissues after a compound
Resource: https://ntp.niehs.nih.gov/drugmatrix/

Up-regulated or higher (306):
Abra, Acsl1, Acta1, Acta2, Actn2, Adamtsl4, Adgre5, Adora3, Adra1b, Agl, Akr1b1, Alox15, Ankrd9, Anpep, Anxa2, Anxa5, Apoe, Apoo, Aqp7, Arid2, Asic3, Atf3, Atp5mc1, Atp5mc3, Atp5mf,
Atp5pb, Bag3, Banf1, Baz1b, Bcas2, Brd2, Bsg, Btbd8, Btg2, Bzw1, C1h11orf58, C1qb, C20h6orf136, Ca14, Cabs1, Calm3, Capg, Ccl2, Cd36, Cd63, Cdc42, Chchd3, Chst10, Ciapin1, Ckm,
Clic2, Clic5, Clk4, Clu, Cmbl, Coa5, Cpt2, Cryab, Csrp3, Ctdsp1, Cycs, Cyp4b1, Dapk1, Decr1, Degs1, Dennd4b, Desi2, Dgat2, Dhrs7c, Dnlz, Dusp2, Dusp3, Dynll1, Eci3, Ehd2,
Eif3g, Eif4a1, Eif5b-ps1, Esam, Fabp4, Fam107a, Farsb, Fbxo6, Fh, Fhl2, Fitm1, Fkbp1a, Fkbp5, Folr1, Foxa3, Fxyd2, Gadd45a, Gatad2b, Gda, Gdi2, Gfpt2, Ghdc, Glod5, Gnb1, Gpr21,
Gpx3, Gsta2, Hacd1, Hadh, Hcfc1r1, Hddc3, Herpud1, Higd2a, Hipk1, Hmga2, Hmox1, Hrg, Hspa8, Hspb8, Ibsp, Id1, Id3, Idh3g, Ifngr1, Inhbe, Itgb1bp2, Kcna2, Kdelr1, Khk, Lamtor1,
Lamtor2, Lcp1, Ldhb, Lhcgr, Lmcd1, Lmod2, LOC120101643, LOC690109, Macrod1, Maf1, Map2k5, Map3k12, Map4k2, Mbd3, Mcrip2, Mfap5, Mgat3, Mgp, Micos10, Mmp2, Mrfap1, Mrpl15, Mrpl16, Mrpl42, Mrps18b,
Mrps24, Mrps9, Mtf1, Mtus1, Mybpc3, Mylk3, Nap1l4, Napg, Naxe, Ndufb11, Ndufb8, Ndufs7, Nedd4, Nedd8, Nipsnap1, Nlgn2, Npm1, Nsa2, Nudt16l1, Nudt4, Nupr1, Obscn, Oxr1, Pabir1, Pcmtd2,
Pcsk7, Pdia3, Pdk1, Pdk4, Pdlim3, Pecr, Perp, Pex19, Phb2, Phldb1, Pip5k1c, Pkp2, Plaat3, Pln, Pmp22, Pnrc2, Pole4, Polr2c, Popdc2, Ppa1, Ppif, Ppp1ca, Ppp1cc, Ppp2ca, Ppp3r1,
Prdx1, Prkag1, Prph, Prpsap2, Psma1, Psma4, Psmb7, Psmd11, Psmd12, Psmd13, Psmd6, Psme1, Ptp4a3, Rab11b, Rai14, Ramp2, Rangrf, Rapgef5, Retsat, Rexo2, Rexo4, RGD1561181, RGD1563521, Rgs5, Rhcg,
Rpl21, Rpl29, Rpl39, Rps10, Rps11, Rps15, Rps20, Rps5, Rrad, Rraga, S100a1, Sae1, Sar1b, Sars1, Schip1, Scoc, Sdhb, Sdhd, Selenop, Serping1, Sert1, Sertad1, Sgcb, Sh2b1, Slc16a1,
Slc25a20, Slc25a3, Slc25a4, Smad5, Sms, Smyd2, Sox18, Sparc, Sptbn1, Srsf5, Stat3, Stmp1, Swi5, Tacr1, Tafazzin, Taldo1, Tbce, Tcea3, Timm17a, Timp4, Tle5, Tmem141, Tmem14c, Tmem212, Tmem82,
Tnfrsf12a, Tnfsf12, Tnni3, Tnni3k, Top1, Tp53i13, Tpm2, Tppp3, Tpsb2, Tpt1, Trak2, Trap1, Trappc6a, Ttn, Tuba1b, Tubb4b, Txnip, Ubl4a, Ubqln4, Unc119, Uqcc2, Uqcrc2, Usp2, Vps25, Vps29,
Vps51, Wdr45, Wdr83os, Xirp1, Ywhag, Zfp418

Down-regulated or lower (293):
Abcf1, Abi3bp, Acaa2, Acadl, Acadm, Acads, Acat1, Adsl, Afg3l2, Akap17a, Akt1, Akt2, Alas1, Alas2, Alkbh3, Amfr, Ankmy2, Ankrd10, Ankrd13c, Araf, Arhgap18, Arl2bp, Arl6ip5, Arl8b, Atp1b1,
Atp2b1, Atp5f1a, Atp5f1c, Atp5mc2, Atp6v0e2, Atp6v1c1, Babam2, Bckdhb, Bola3, Bpgm, Bpnt1, Btbd1, Btf3, Bzw2, Camk1, Cav1, Ccdc141, Ccdc43, Ccdc80, Ccng1, Ccni, Cd1d1, Cd74, Cdc50a, Cdc5l,
Cdv3l1, Cfap20, Chpt1, Churc1, Ciao2b, Cidea, Cisd1, Clpx, Cnot10, Cnot8, Col6a3, Commd8, Cops9, Cox5a, Cox6a2, Cox7b, Cox8b, Cpt1b, Cs, Cstb, Cul3, Dcn, Ddit4l, Dennd2b, Depp1,
Dlat, Dlc1, Dnpep, Doc2g, Dram2, Dync1li2, Dyrk2, Ece1, Efr3a, Eif2s1, Eln, Emc10, Etfb, Fam111a, Fam162a, Fblim1, Fndc3b, Fth1, Gbe1, Gja1, Glul, Gnao1, Grn, Hdip1, Hk1,
Hltf, Hmgn1, Hmgn3, Hnrnpk, Hnrnpm, Hopx, Hsd17b10, Hspb3, Hspb6, Hspb7, Hspe1, Htra3, Igfbp5, Inpp5a, Irf2bpl, Kank1, Kcnt1, Kctd9, Kgd4, Klc1, Klf9, Klhl41, Kmt5a, Kpna3, Lamb2,
Ldaf1, Ldb3, Ldha, Ldhal1, Lhfpl6, Lman1, LOC100125371, Lrrc4b, Lsm5, Ltap1, Ltbp4, Man1c1, Mavs, Mdh2, Mfn2, Mier1, Miga2, Mlip, Mlycd, Mmp15, Mrps27, Mrps35, Mtss1, Mtx2, Mxd4,
Myl3, Ndufa3, Ndufa5, Ndufb10, Ndufb5, Ndufb7, Ndufs2, Ndufs6, Ndufv2, Nexn, Nme2, Nomo1, Nptxr, Npy, Nrep, Ola1, Pacc1, Pacsin2, Pacsin3, Palm2akap2, Park7, Pcbp1, Pcca, Pccb, Pcolce,
Pdk2, Pdp1, Penk, Pfkm, Pgam1, Pgk1, Pitpnb, Pitrm1, Pla2g5, Plcg1, Plpp3, Pmpca, Pnrc1, Pofut2, Poglut3, Polr2f, Ppfibp1, Ppp1cb, Ppp1r3c, Ppp2cb, Psma2, Psma5, Psma6, Psmb4, Ptpn11,
Pxmp2, Pyroxd2, Qki, Rab11fip5, Rab29, Rbbp7, Rbis, Rbm18, Rcan2, Retreg1, Rnase4, Rnasek, Rnf10, Rnf130, Rnpep, Rpl10, Rpl13a, Rpl23, Rpl6, Rps17, Rps19, Rps3a, Rps6, Rps8, Rpsa,
Rsl1d1, RT1-DMb, Rtl8a, S100a16, Scn1b, Sdcbp, Selenof, Selenow, Serbp1, Sh3bgr, Slc12a7, Slc30a9, Slc38a2, Slco2b1, Sln, Smpd1, Snrnp27, Snw1, Sod1, Sod2, Son, Sorbs1, Sorbs2, Spcs3, Spop,
Src, Srsf11, Stk10, Stmn1, Stn1, Strip1, Sub1, Sypl1, Tcf4, Tcp1, Tfrc, Tgoln2, Timm10, Tm9sf1, Tmed7, Tmem38a, Tmem65, Tob2, Tpd52l1, Tpm1, Trim35, Tsc22d4, Tsen34, Tspan3, Txn1,
Uba2, Ube2j2, Ubl3, Uqcrh, Urod, Use1, Vdac2, Vdac3, Vegfa, Vim, Wdr1, Wdr13, Wsb2, Ybx3, Ywhah, Zfand6, Zfp330, Zfp36l1

Set: Valsartan-30 mg/kg in Corn Oil-Rat-Heart-0.25d
